4EGI-1_NCI-H1792
Homo sapiens, Harmonizome dataset Tahoe Therapeutics Tahoe 100M Perturbation Atlas

4EGI-1 perturbation in NCI-H1792 cell line (Tahoe Therapeutics)

Set type: drug perturbation
Association: gene-drug perturbation associations by differential expression of gene following drug perturbation
Measurement: gene expression by RNA-seq

Increased expression (100):
- SOD2 (superoxide dismutase 2)
- NAV2 (neuron navigator 2)
- HIVEP2 (HIVEP zinc finger 2)
- SQSTM1 (sequestosome 1)
- ABTB2 (ankyrin repeat and BTB domain containing 2)
- SMAD3 (SMAD family member 3)
- EEF2 (eukaryotic translation elongation factor 2)
- SIPA1L1 (signal induced proliferation associated 1 like 1)
- NTN4 (netrin 4)
- IL1B (interleukin 1 beta)
- RAD51B (RAD51 paralog B)
- IMMP2L (inner mitochondrial membrane peptidase subunit 2)
- AADAC (arylacetamide deacetylase)
- RPS12 (ribosomal protein S12)
- KYNU (kynureninase)
- ECE1 (endothelin converting enzyme 1)
- TFPI (tissue factor pathway inhibitor)
- VEGFA (vascular endothelial growth factor A)
- NRP1 (neuropilin 1)
- FAM20C (FAM20C golgi associated secretory pathway kinase)
- NHS (NHS actin remodeling regulator)
- INTS6 (integrator complex subunit 6)
- ZSWIM6 (zinc finger SWIM-type containing 6)
- TGM2 (transglutaminase 2)
- ADAMTS14 (ADAM metallopeptidase with thrombospondin type 1 motif 14)
- RFFL (ring finger and FYVE like domain containing E3 ubiquitin protein ligase)
- GFPT2 (glutamine--fructose-6-phosphate transaminase 2)
- CXCL8 (C-X-C motif chemokine ligand 8)
- FNIP1 (folliculin interacting protein 1)
- HDAC9 (histone deacetylase 9)
- GLCCI1 (glucocorticoid induced 1)
- MCTP1 (multiple C2 and transmembrane domain containing 1)
- SVIL (supervillin)
- MYC (MYC proto-oncogene, bHLH transcription factor)
- CACNA2D3 (calcium voltage-gated channel auxiliary subunit alpha2delta 3)
- CXCL5 (C-X-C motif chemokine ligand 5)
- PRG2 (proteoglycan 2, pro eosinophil major basic protein)
- MAGI2 (membrane associated guanylate kinase, WW and PDZ domain containing 2)
- IFI44L (interferon induced protein 44 like)
- SFPQ (splicing factor proline and glutamine rich)
- OS9 (OS9 endoplasmic reticulum lectin)
- RPS3 (ribosomal protein S3)
- CDH13 (cadherin 13)
- SHB (SH2 domain containing adaptor protein B)
- RPS2 (ribosomal protein S2)
- LAMC1 (laminin subunit gamma 1)
- CDCP1 (CUB domain containing protein 1)
- TGFB1 (transforming growth factor beta 1)
- GPHN (gephyrin)
- RPS8 (ribosomal protein S8)
- LRMDA (leucine rich melanocyte differentiation associated)
- ABL2 (ABL proto-oncogene 2, non-receptor tyrosine kinase)
- R3HDM2 (R3H domain containing 2)
- DCBLD2 (discoidin, CUB and LCCL domain containing 2)
- FTH1 (ferritin heavy chain 1)
- SKAP2 (src kinase associated phosphoprotein 2)
- GBE1 (1,4-alpha-glucan branching enzyme 1)
- HSP90AA1 (heat shock protein 90 alpha family class A member 1)
- SYNE2 (spectrin repeat containing nuclear envelope protein 2)
- DOCK4 (dedicator of cytokinesis 4)
- PALM2AKAP2 (PALM2 and AKAP2 fusion)
- VMP1 (vacuole membrane protein 1)
- MEIS1 (Meis homeobox 1)
- VPS13C (vacuolar protein sorting 13 homolog C)
- PPP1R15A (protein phosphatase 1 regulatory subunit 15A)
- ARHGAP22 (Rho GTPase activating protein 22)
- MAP4K4 (mitogen-activated protein kinase kinase kinase kinase 4)
- B2M (beta-2-microglobulin)
- LGALS12 (galectin 12)
- AKAP9 (A-kinase anchoring protein 9)
- LOXL2 (lysyl oxidase like 2)
- EGFR (epidermal growth factor receptor)
- AVIL (advillin)
- DHRS3 (dehydrogenase/reductase 3)
- UMAD1 (UBAP1-MVB12-associated (UMA) domain containing 1)
- ANK2 (ankyrin 2)
- ZDHHC14 (zDHHC palmitoyltransferase 14)
- SPSB1 (splA/ryanodine receptor domain and SOCS box containing 1)
- RIMS2 (regulating synaptic membrane exocytosis 2)
- HSPA8 (heat shock protein family A (Hsp70) member 8)
- ERN1 (endoplasmic reticulum to nucleus signaling 1)
- SP100 (SP100 nuclear body protein)
- HUWE1 (HECT, UBA and WWE domain containing E3 ubiquitin protein ligase 1)
- NEDD4L (NEDD4 like E3 ubiquitin protein ligase)
- FMNL2 (formin like 2)
- BACE2 (beta-secretase 2)
- NOTCH2 (notch receptor 2)
- B4GALT5 (beta-1,4-galactosyltransferase 5)
- ITGA1 (integrin subunit alpha 1)
- BICD1 (BICD cargo adaptor 1)
- CEP250 (centrosomal protein 250)
- ITPR2 (inositol 1,4,5-trisphosphate receptor type 2)
- EIF4B (eukaryotic translation initiation factor 4B)
- ATM (ATM serine/threonine kinase)
- HNRNPA2B1 (heterogeneous nuclear ribonucleoprotein A2/B1)
- ARHGEF3 (Rho guanine nucleotide exchange factor 3)
- AUTS2 (activator of transcription and developmental regulator AUTS2)
- HMGA1 (high mobility group AT-hook 1)
- FLRT2 (fibronectin leucine rich transmembrane protein 2)
- RORA (RAR related orphan receptor A)

Decreased expression (100):
TMSB10, GAPDH, FN1, VIM, NAMPT, LOX, PTMA, HSP90B1, S100A6, HSPA5, PTPN12, CD55, OSMR, LRRFIP1, LMAN1, ZMYND8, SERPINE2, RAB1A, AKAP12, RBM39, PDE4D, KDM2A, PSD3, TM4SF1, MARCKS,
HIF1A, RPLP1, DPYD, CAMK1D, P4HB, BTG1, RICTOR, RPS21, EIF1, IQGAP1, MEF2A, KDM3A, RAB27B, IER3, TMEM263, GNAS, CYP1B1, S100A10, RPS6KA3, GRB10, ANXA2, CD44, ERO1A, RBMS3, CALU,
ELL2, RAP1B, NDRG1, APBB2, GOLGA4, FLNB, FTL, RBMS1, PRRC2C, BASP1, MT2A, RPS19, RPL34, TFPI2, KPNB1, PNRC1, SPRED2, RBPJ, H1-0, RPL35A, KMT2C, PRSS23, TPST1, ACTR2, TMSB4X,
IFI16, MAP3K2, MAP1B, SEMA3A, TIMP1, UBA6, TNNC1, TIMP3, KHDRBS1, DLG1, SDK1, SLC5A3, ADAMTS6, RIOK3, ADM, PDIA3, ATP1B1, SCD, SERPINE1, UBR5, NPC1, ESYT2, HAS2, CNOT2, RAI1
